Gene set: CPC006 HA1E 24H-BRD-K59962020-10.0
Species: Homo sapiens
Database: Enrichr library LINCS L1000 Chem Pert
Set type: genes differentially expressed after treatment with a drug or compound
Resource: https://clue.io/

Up-regulated or higher (73):
- ABL1 (ABL proto-oncogene 1, non-receptor tyrosine kinase)
- ACOX1 (acyl-CoA oxidase 1)
- ALDH1L1 (aldehyde dehydrogenase 1 family member L1)
- APLNR (apelin receptor)
- APOE (apolipoprotein E)
- APOOL (apolipoprotein O like)
- ARHGAP28 (Rho GTPase activating protein 28)
- ARIH1 (ariadne RBR E3 ubiquitin protein ligase 1)
- ATP6V0C (ATPase H+ transporting V0 subunit c)
- ATP6V1C1 (ATPase H+ transporting V1 subunit C1)
- BATF (basic leucine zipper ATF-like transcription factor)
- BMP1 (bone morphogenetic protein 1)
- CA12 (carbonic anhydrase 12)
- CACNA1D (calcium voltage-gated channel subunit alpha1 D)
- CACYBP (calcyclin binding protein)
- CBFA2T2 (CBFA2/RUNX1 partner transcriptional co-repressor 2)
- CDK2 (cyclin dependent kinase 2)
- CDK4 (cyclin dependent kinase 4)
- CDS2 (CDP-diacylglycerol synthase 2)
- CFAP45 (cilia and flagella associated protein 45)
- CHRDL1 (chordin like 1)
- CHRND (cholinergic receptor nicotinic delta subunit)
- CIZ1 (CDKN1A interacting zinc finger protein 1)
- CLCN7 (Cl-/H+ antiporter 7)
- CLPX (caseinolytic mitochondrial matrix peptidase chaperone subunit X)
- CLTA (clathrin light chain A)
- COL1A1 (collagen type I alpha 1 chain)
- CRADD (CARD and death domain containing adaptor protein)
- CRISP1 (cysteine rich secretory protein 1)
- CRISP3 (cysteine rich secretory protein 3)
- CST6 (cystatin E/M)
- CTF1 (cardiotrophin 1)
- DHX38 (DEAH-box helicase 38)
- DLGAP1 (DLG associated protein 1)
- DLGAP4 (DLG associated protein 4)
- DNAJC9 (DnaJ heat shock protein family (Hsp40) member C9)
- DNASE1L1 (deoxyribonuclease 1 like 1)
- DSG2 (desmoglein 2)
- EDA (ectodysplasin A)
- EP400 (E1A binding protein p400)
- FN1 (fibronectin 1)
- GMNN (geminin DNA replication inhibitor)
- GNB5 (G protein subunit beta 5)
- GPD2 (glycerol-3-phosphate dehydrogenase 2)
- GPR12 (G protein-coupled receptor 12)
- GUCY1B1 (guanylate cyclase 1 soluble subunit beta 1)
- HUS1 (HUS1 checkpoint clamp component)
- IL16 (interleukin 16)
- KAT8 (lysine acetyltransferase 8)
- KRT4 (keratin 4)
- LST1 (leukocyte specific transcript 1)
- MSH6 (mutS homolog 6)
- MYCBP (MYC binding protein)
- NAXD (NAD(P)HX dehydratase)
- NOTCH1 (notch receptor 1)
- NRF1 (nuclear respiratory factor 1)
- PMAIP1 (phorbol-12-myristate-13-acetate-induced protein 1)
- PTK2B (protein tyrosine kinase 2 beta)
- RGS10 (regulator of G protein signaling 10)
- RMC1 (regulator of MON1-CCZ1)
- RNF34 (ring finger protein 34)
- RPL39L (ribosomal protein L39 like)
- SMC1A (structural maintenance of chromosomes 1A)
- STK10 (serine/threonine kinase 10)
- TMEM50A (transmembrane protein 50A)
- ZNF783 (zinc finger protein 783)
- ZNF787 (zinc finger protein 787)
- ZNF79 (zinc finger protein 79)
- ZNHIT2 (zinc finger HIT-type containing 2)
- ZNHIT3 (zinc finger HIT-type containing 3)
- ZNHIT6 (zinc finger HIT-type containing 6)
- ZXDB (zinc finger X-linked duplicated B)
- ZXDC (ZXD family zinc finger C)

Down-regulated or lower (28):
MPP3, ANGPT2, CERS4, NRG1, ATXN10, ITGB3, MTCL1, ABCC8, ZNF83, ARID5B, CCND2, ZNF821, IPO9, DRAM1, TSKU, LAMC3, GAP43, GK2, XBP1, BCL2, ANXA11, MRPL20, LDB3, TAFAZZIN, BZW1,
LDAH, CDK10, WWC2
